CPC006 HT115 6H-l-sulforophane-10.0
Homo sapiens, Enrichr library LINCS L1000 Chem Pert

Set type: genes differentially expressed after treatment with a drug or compound
Resource: https://clue.io/

Up-regulated or higher (95):
- NUP214 (nucleoporin 214)
- AMZ2 (archaelysin family metallopeptidase 2)
- CEP97 (centrosomal protein 97)
- KNL1 (kinetochore scaffold 1)
- POLD4 (DNA polymerase delta 4, accessory subunit)
- B3GALT1 (beta-1,3-galactosyltransferase 1)
- ITGB3 (integrin subunit beta 3)
- EPS8L1 (EPS8 signaling adaptor L1)
- CBFA2T2 (CBFA2/RUNX1 partner transcriptional co-repressor 2)
- HADHA (hydroxyacyl-CoA dehydrogenase trifunctional multienzyme complex subunit alpha)
- CDC45 (cell division cycle 45)
- PMPCA (peptidase, mitochondrial processing subunit alpha)
- ALOX5AP (arachidonate 5-lipoxygenase activating protein)
- ELOVL5 (ELOVL fatty acid elongase 5)
- NR2F6 (nuclear receptor subfamily 2 group F member 6)
- TMEM258 (transmembrane protein 258)
- AQP1 (aquaporin 1 (Colton blood group))
- SYNGR3 (synaptogyrin 3)
- CGGBP1 (CGG triplet repeat binding protein 1)
- MIA2 (MIA SH3 domain ER export factor 2)
- HSPA13 (heat shock protein family A (Hsp70) member 13)
- MYO1F (myosin IF)
- ALDOB (aldolase, fructose-bisphosphate B)
- ACSL5 (acyl-CoA synthetase long chain family member 5)
- HSP90B1 (heat shock protein 90 beta family member 1)
- BOP1 (BOP1 ribosomal biogenesis factor)
- JPT2 (Jupiter microtubule associated homolog 2)
- KCNK7 (potassium two pore domain channel subfamily K member 7)
- ANKRD12 (ankyrin repeat domain 12)
- DICER1 (dicer 1, ribonuclease III)
- MBNL2 (muscleblind like splicing regulator 2)
- CASKIN2 (CASK interacting protein 2)
- CD81 (CD81 molecule)
- ABCA1 (ATP binding cassette subfamily A member 1)
- AKR1A1 (aldo-keto reductase family 1 member A1)
- CASP6 (caspase 6)
- HNF4G (hepatocyte nuclear factor 4 gamma)
- DERA (deoxyribose-phosphate aldolase)
- PNLIPRP2 (pancreatic lipase related protein 2 (gene/pseudogene))
- ASB8 (ankyrin repeat and SOCS box containing 8)
- ERAP1 (endoplasmic reticulum aminopeptidase 1)
- ERLIN1 (ER lipid raft associated 1)
- DMAC2L (distal membrane arm assembly component 2 like)
- ADCY2 (adenylate cyclase 2)
- ASB9 (ankyrin repeat and SOCS box containing 9)
- CLN3 (CLN3 lysosomal/endosomal transmembrane protein, battenin)
- HEMK1 (HemK methyltransferase 1, mitochondrial release factors N(5)-glutamine)
- GLP2R (glucagon like peptide 2 receptor)
- HSPH1 (heat shock protein family H (Hsp110) member 1)
- BNC2 (basonuclin zinc finger protein 2)
- SUB1 (SUB1 regulator of transcription)
- EHMT1 (euchromatic histone lysine methyltransferase 1)
- CEP68 (centrosomal protein 68)
- PTGIS (prostaglandin I2 synthase)
- CCR9 (C-C motif chemokine receptor 9)
- BIRC3 (baculoviral IAP repeat containing 3)
- NPRL3 (NPR3 like, GATOR1 complex subunit)
- CD69 (CD69 molecule)
- PPP1R17 (protein phosphatase 1 regulatory subunit 17)
- APBB2 (amyloid beta precursor protein binding family B member 2)
- ATG12 (autophagy related 12)
- ST3GAL6 (ST3 beta-galactoside alpha-2,3-sialyltransferase 6)
- MAP2K4 (mitogen-activated protein kinase kinase 4)
- GAS2 (growth arrest specific 2)
- MARCKS (myristoylated alanine rich protein kinase C substrate)
- ENSA (endosulfine alpha)
- ERGIC3 (ERGIC and golgi 3)
- PRKCI (protein kinase C iota)
- DYNC1LI1 (dynein cytoplasmic 1 light intermediate chain 1)
- APEH (acylaminoacyl-peptide hydrolase)
- CLU (clusterin)
- EP300 (EP300 lysine acetyltransferase)
- BAZ2A (bromodomain adjacent to zinc finger domain 2A)
- PHGDH (phosphoglycerate dehydrogenase)
- BLCAP (BLCAP apoptosis inducing factor)
- CCL5 (C-C motif chemokine ligand 5)
- ESR1 (estrogen receptor 1)
- CASP1 (caspase 1)
- CDC40 (cell division cycle 40)
- FBL (fibrillarin rRNA 2'-O-methyltransferase)
- ARF6 (ARF GTPase 6)
- GPR22 (G protein-coupled receptor 22)
- ABI2 (abl interactor 2)
- AMT (aminomethyltransferase)
- LOXL1 (lysyl oxidase like 1)
- HCG4B (HLA complex group 4B)
- MELK (maternal embryonic leucine zipper kinase)
- CDHR1 (cadherin related family member 1)
- RARB (retinoic acid receptor beta)
- PTK2B (protein tyrosine kinase 2 beta)
- SH3BP5 (SH3 domain binding protein 5)
- DR1 (down-regulator of transcription 1)
- CCND1 (cyclin D1)
- APOA1 (apolipoprotein A1)
- AURKA (aurora kinase A)

Down-regulated or lower (48):
- ACO2 (aconitase 2)
- AKT1 (AKT serine/threonine kinase 1)
- APMAP (adipocyte plasma membrane associated protein)
- ARG2 (arginase 2)
- ARHGDIA (Rho GDP dissociation inhibitor alpha)
- ARMH3 (armadillo like helical domain containing 3)
- B4GALT3 (beta-1,4-galactosyltransferase 3)
- BEND5 (BEN domain containing 5)
- BIRC5 (baculoviral IAP repeat containing 5)
- CCNC (cyclin C)
- CD8B (CD8 subunit beta)
- CDC14B (cell division cycle 14B)
- CDKN2D (cyclin dependent kinase inhibitor 2D)
- CEP104 (centrosomal protein 104)
- CHM (CHM Rab escort protein)
- CHML (CHM like Rab escort protein)
- COL4A3 (collagen type IV alpha 3 chain)
- CPNE6 (copine 6)
- CPOX (coproporphyrinogen oxidase)
- DUSP7 (dual specificity phosphatase 7)
- EPHX2 (epoxide hydrolase 2)
- FAM224A (family with sequence similarity 224 member A)
- FERMT2 (FERM domain containing kindlin 2)
- GABBR1 (gamma-aminobutyric acid type B receptor subunit 1)
- GAP43 (growth associated protein 43)
- GFPT1 (glutamine--fructose-6-phosphate transaminase 1)
- GRIN1 (glutamate ionotropic receptor NMDA type subunit 1)
- H2BC8 (H2B clustered histone 8)
- HLA-DRA (major histocompatibility complex, class II, DR alpha)
- IMPDH1 (inosine monophosphate dehydrogenase 1)
- KIT (KIT proto-oncogene, receptor tyrosine kinase)
- L1CAM (L1 cell adhesion molecule)
- NALF2 (NALCN channel auxiliary factor 2)
- NOX4 (NADPH oxidase 4)
- NUBP2 (NUBP iron-sulfur cluster assembly factor 2, cytosolic)
- PDK3 (pyruvate dehydrogenase kinase 3)
- PHKA1 (phosphorylase kinase regulatory subunit alpha 1)
- PHKB (phosphorylase kinase regulatory subunit beta)
- PIK3C2B (phosphatidylinositol-4-phosphate 3-kinase catalytic subunit type 2 beta)
- PPP2R5B (protein phosphatase 2 regulatory subunit B'beta)
- PRELP (proline and arginine rich end leucine rich repeat protein)
- RBKS (ribokinase)
- SKIC2 (SKI2 subunit of superkiller complex)
- SLCO5A1 (solute carrier organic anion transporter family member 5A1)
- SMYD3 (SET and MYND domain containing 3)
- TEDAR (terminal epidermal differentiation associated RNA)
- TMEM230 (transmembrane protein 230)
- UBR7 (ubiquitin protein ligase E3 component n-recognin 7)
